Organism: Homo sapiens
Source: Harmonizome dataset Carcinogenome Chemical Perturbation Carcinogenicity Signatures
Set type: small molecule perturbation
Association: gene-small molecule perturbation associations by differential expression of gene following small molecule perturbation
Measurement: gene expression by L1000 assay

Increased expression (431):
ABHD4, CXCR4, P4HTM, TXNRD1, PEX11A, INPP1, KEAP1, FOSL1, DYRK3, POLD4, TIMP2, DNM1L, RBM15B, LRP10, INTS3, EGR1, SQSTM1, BCL7B, BZW2, BACE2, TRIB1, LCN2, IER3, LSR, DHX29,
ADRB2, CBR1, UGDH, E2F2, GNAI1, MYC, CBR3, SLC25A13, NOSIP, KLHL21, FPGS, ICAM1, CARMIL1, SHC1, SLC35F2, DUSP6, KIFBP, ASCC3, HERC6, TRAM2, SQOR, POLR2K, OXCT1, SMAD3, MEF2C,
TERF2IP, TMEM106B, ZNHIT6, TIAM1, CYCS, PNKP, SSBP2, RRAGA, TMEM248, KCNK1, RAP1GAP, GNPDA1, IKBKE, MAP7D1, SNAP25, GLRX, DOLK, ANTXR1, STX1A, IER2, EVI2A, RRP12, IL7R, PARP1, ANKRD10,
ZDHHC24, DPH2, MCOLN1, ZW10, ABCB6, ALAS1, ABL1, HMOX1, PHLDA2, SCAND1, PLXDC1, CCL2, ZPR1, COL11A1, MAP3K14, TAF12, CHIC2, NQO1, RHOF, SCRN1, ABCC1, ZNF318, GSR, TCFL5, ATG3,
P3H1, ELL2, PRRX2, TBXT, MRPS2, SRC, KCTD5, MSN, SDF2, PRDM16, P4HA2, OAS2, APH1B, BTK, RGS10, TMEM38B, RRP8, TLE3, SLC28A3, CHD1, EIF4EBP3, SYT1, RIOK2, BCL10, SLC29A3,
SDAD1, NDUFA8, RASAL2, UBE2H, TBK1, DNASE2B, TOR4A, PRKCH, LSG1, INTS5, CRKL, TRAK2, OGFRL1, FAM216A, HSD17B14, ATRIP, NAPSA, SIRPG, GABRE, HOXC6, TWIST1, GPRC5C, ARID4B, DCUN1D1, RBMS3,
OLFML2B, AARSD1, BAG2, CHN1, C2CD2, CDK19, RALB, PCDHGA10, ITK, ATP6V0E1, MAP7, CAVIN1, LOC124900275, HIF1A, SF3A3, TNFSF15, ZNF35, CD40LG, COQ10B, ISG15, DPP4, SLC16A6, IDUA, PLSCR3, IL4R,
CYP4F11, PDLIM4, JADE2, ELAC2, CD248, RCBTB1, TBL2, YTHDF1, MAFF, ADARB2, POM121C, COX10, MCCC1, TUBB6, ISG20, MTPAP, SOX9, HSD17B3, UFM1, TMEM185B, CHERP, MFNG, SPRED2, TTC12, TMCO1,
GNS, ANKRD17, ABCD1, CUTA, NOP14, ST6GALNAC4, CDK5RAP2, FKBP14, TBP, RAP1B, HTATIP2, PEX13, SPSB1, TRIM16, MKLN1, LOX, PUS7L, BPHL, OAZ3, UTP11, CAB39, RASGRP3, SLCO3A1, ASB6, AMPD2,
SLC35A3, DUSP14, CHMP1B, DLGAP4, NSUN3, TBPL1, GP1BA, CLPX, CYP1B1, CAVIN3, NCBP2, YRDC, ITGA5, EVL, CCDC7, DHX30, GABPA, DAAM2, REXO4, BPNT2, TM9SF3, SURF2, BCL2L13, TBC1D15, NELFA,
ARHGEF2, CAPN1, GTF2E2, MMP13, PRKAA1, SH3TC1, CREM, OSMR, VEGFC, GRWD1, H2BC12, SMCO4, PIK3IP1, CTAGE8, IGF2R, RHOG, LAPTM4B, NABP1, EPPK1, MYOF, LIF, NDUFAF4, TRAPPC6A, USP20, DDX10,
ST8SIA4, NDRG1, WIPF1, MIER2, LYRM1, SDF4, INSIG1, ANAPC2, EIF5A2, HCFC2, NFATC4, PCDHGA1, EPHA2, TSC22D1, BAG3, CCND1, CYREN, UNKL, ZKSCAN2, FPGT, ARCN1, UTRN, WIPF2, SEC62, UBIAD1,
PALS2, DNTTIP2, SCPEP1, TOR1A, ATP6V1G1, GMIP, MAPKAPK3, BAMBI, ADGRE5, CCKAR, NFATC1, PCDHGA3, SNAPC1, CD4, SAR1B, DNAJC12, PIR, RABGEF1, CRYBB3, SERPINB9, ATOX1, RC3H2, RAB21, PPP6C, ANGPTL2,
CALU, MTCH1, SLC12A6, KLF15, CD3E, PLEKHM2, TOM1L2, ACO2, AOPEP, PEX12, PPP1R17, ZNF282, PFDN2, CSDC2, UPF1, PTPN7, ATP6V1A, GMPR, GTF3C4, GNA14, ARHGEF5, ASCC1, CTSL, TGM5, IL1RAPL1,
SCARA3, TP53BP2, IKZF1, OSBPL3, CST8, ITGB5, DENND1A, ISCA1, RAB11FIP2, KDM3B, DYNLRB1, COPG1, VNN1, ONECUT2, NBR1, SEC24A, THAP3, H2AP, TBC1D8, CRYGD, WARS2, KRT17, CIB1, PDK4, IPCEF1,
ULBP2, TTC4, MRPL17, TMEM144, TPK1, FOXL1, GFI1, ODF1, CDC42EP1, NMNAT2, SERINC1, CEBPB, TMEM59, MTRR, KDR, TNFSF8, TESPA1, DUSP7, GNG11, GRIN2A, EDA2R, LY86, SAA2, AIRIM, OSGIN1,
GDF9, NRP1, KCNV2, CPT2, ATF6, NDUFB4, AOC2, WASHC3, ATXN7L1, TBL1XR1, TNS2, DFFA, KDM5A, MUL1, TULP4, CLIP4, NMD3, LCOR, COA7, UBASH3A, CAB39L, SIM2, WNT16, TRIM32, CD86,
GCLM, OR1D4, BPGM, ZNF208, C1GALT1C1, MED27

Decreased expression (318):
CCNB1, FGFR4, PCNA, GNAS, CDKN1B, HMGCS1, PSRC1, CDC20, TCTN1, HMGCR, USP6NL, HERPUD1, CCNA2, FDFT1, PCCB, MYBL2, SUV39H1, COG2, AURKB, CCNB2, KLHDC2, IARS2, EIF5, CHMP4B, HSD17B11,
UBE3C, TOP2A, LBR, FASTKD5, SLC7A5, PAFAH1B3, C5, YKT6, ACAA1, NUP85, DDIT4, TLE1, ISOC1, LOC124907782, STMN1, CDK1, SOAT2, GGH, PGM1, GINS1, NISCH, MSMO1, RPS5, SYNE2, ALDOC,
ERBB2, POLE2, SATB1, ZDHHC6, KDM3A, ZNF274, ELOVL6, PPP2R5E, NT5DC2, KIF14, HADH, MELK, PYCR1, RAD51AP1, PKIG, DYNLT3, PYGL, RIT2, B4GAT1, HOXA5, DDX3Y, AMDHD2, RPL10A, PSME1, ALDH7A1,
NOP53, CDC25B, CENPU, PSME2, PLK1, SERPINF1, EIF3L, PCK2, SELENOW, TRMT5, AKAP8, ASPM, IDI1, AURKA, KIFC1, EEF1B2, TPX2, SLC9A8, CDK8, RPL4, PHKB, RNF130, EMC9, KIF15, RPL29,
SPARC, VRK1, PDIA3, COPS7A, TERT, ITIH3, TMSB15C, DLGAP5, SQLE, SYNGR3, RACGAP1, MAD2L1, CAND2, FBXO5, HDAC6, VAV3, HMGN2, CHEK2, ECH1, CCNE1, MCM3, C2CD5, FOXM1, RNASE7, NSG1,
STAT1, ZNF83, NGRN, MTHFD1, VDAC1, FCHSD2, FXYD6-FXYD2, DHCR7, VPS28, AHSA1, NFKBIE, TMED10, PLCB3, KCTD2, MCM6, CACNB3, ASGR1, PCBD1, PLEKHG6, MYO10, KPNA2, BIRC5, MAGED4B, MARCO, GPSM2,
BLMH, DNAJB1, SLC24A3, DUT, DEK, TMEM121, GTPBP8, SERPINF2, CCND2, NIPSNAP1, TCF21, DTL, GPHN, HEATR1, AMT, TCEA2, ABCB1, PLCXD1, LRRC49, SDF2L1, H2AZ1, CPSF4, ABCA8, MXRA7, NDRG4,
TROAP, SLC25A14, PROZ, KATNBL1, LMNB1, TAGLN3, TOPBP1, CASP7, MKKS, UBXN2B, GMNN, NCAPD2, OXA1L, VTI1B, PDIA6, IGFBP2, ATP1B2, HMGA2, RNF103-CHMP3, SPDEF, CENPE, IL32, AHCY, RPS9, S100A14,
HSP90AA1, IFFO1, EEF2, EIF4EBP1, DBNDD1, CWH43, HMGB2, PTGES3, IDH1, RPS8, ZIC1, TRA2B, SKIC8, SERPINE1, CKAP2, CD44, CRIPTO3, INPP5A, DAG1, ANOS1, NVL, CTSE, NBPF3, ZNF250, LUM,
GINS2, KIF11, ADGRG1, CAMK2N1, MAOB, AREL1, RPL3, MARK3, SCNN1B, MRPL48, GAA, MVD, RBBP8, CDKN3, CDH2, FANCF, SMC6, UGP2, NANOS2, ENTREP2, GDPD3, PPP1R13B, TTC31, LEFTY1, GNAZ,
RPL8, SLC38A2, HSP90B1, NUP93, AGER, RAB4B, PXMP2, FERMT1, NES, ABAT, FANCI, CYP2A6, MTHFD2, PGR, NSMCE4A, AKR1D1, ZFYVE26, RFC3, RPL18, PRC1, NACAD, SH3D19, SV2A, TUBA1B, PIMREG,
UBE2L6, FABP7, REV3L, KIF23, ALDH4A1, SNRPA, PCDH8, TUBA1A, EIF4ENIF1, CIB2, ZNF85, CA4, MARK1, SLC39A1, JCHAIN, MCM4, HMGB1, GPRASP1, SFTPC, GPM6A, HAT1, ADH1B, DPM1, RPL34, NCAPG2,
CENPA, SLC37A4, MTMR4, KIF18B, TUBB2B, TRIP13, EPB41L2, NPTX1, RFC4, ZNF410, USP9X, TYW2, KIF4A, SMYD2, MSH2, CEBPD, ATP2C2, TIMP1

Gene list: CRCGN011_HEPG2_24H:I19
sulforaphane 19.97 um perturbation at 24 h in HEPG2 (Carcinogenome)
